Organism: Homo sapiens
Source: Enrichr library Sciplex Drug Perturbation Signatures 2025
Set type: genes differentially expressed after treatment with a drug or compound
Resource: https://jaspar.elixir.no/

Up-regulated or higher (499):
ZBTB11 COG7 STK38 CREBBP NEDD9 CTNND2 MBTD1 ZNF609 MTOR PTPN13 RELL1 CLU VAV3 FBXL5 RPL28 CXXC5 RABEP1 ECHS1 LARGE1 FBH1 PRKAR2A ELOVL2 CELF1 NOM1 ILKAP
EIF4G3 MYBL1 COL12A1 EIF2AK3 TOM1L2 SLC35E1 TAB2 SOS2 GRHL2 DSCAM KANSL1 HIF1A PRDX1 BMPR1B ESR1 STC2 TSTD1 GRAMD1A SSBP2 TET3 TAOK2 TET2 PSMD1 SULT2B1 WDR44
MBD5 ST8SIA4 ZXDC NCAM2 GSTM3 RPL37A MYOF MALRD1 HEATR5A MACROD2 CAMKMT IGFBP5 PRPF8 CHST15 PDZRN3 RASGEF1B LLGL2 SGF29 RPL13A ZSWIM6 ZFPL1 RPL23A INSR LGALS12 LRRC75A
AK3 GFOD1 STAT6 SELENON UBE4A PPP1R15B SCAF8 FAU RSL1D1 PPDPF CYP1B1 FYCO1 SERBP1 MBOAT1 PSMD6 SACK1B PHF21A UNK GCLC PGPEP1 CAPNS1 CACNA1D MAVS LNPK JAK1
PYCARD KIF11 COX5A LRMDA VWA8 BCKDHB RAB20 MAP2K2 ZNF335 RPRD1A MSI2 YAF2 FLNB RPLP1 FLII GGCX SCUBE2 PHF3 AGPAT3 LPP AP4E1 R3HDM2 SFXN4 FXYD3 NCAPD2
FBXL17 ATOSA CKAP4 NAT8 NRG3 ZNF44 PBX3 ATP6V0A1 LPCAT1 CD2AP PHGDH SHISA5 ABCA5 EMC3 DOCK1 ERBB4 PABPC1 LRP5 STAU1 PIK3CB CCNI EPB41L2 RPS27 POFUT4 DNAJB6
NR6A1 PSMB1 CEP15 RAB29 PRKAR1A GLG1 KIFBP WIPI1 CCS VPS13A POLK WDR70 SCAMP2 ASTN2 USP43 OAZ1 YBX3 TBC1D9 TBC1D16 RPL15 ST3GAL3 BCAS3 PGR UGDH PRKAR1B
HMBOX1 ATRAID RPS9 PCYOX1 HYOU1 TOP2B SSR2 SYPL1 MAP3K2 PAFAH1B2 RPL36 STYX ILF2 NUCB1 PPM1H SCFD2 YIPF4 NR2F2 CARHSP1 RBM23 HELZ PIP5K1A ZDHHC24 TRAPPC9 PREX1
NBEA PIK3C2A UBC RBM6 TNPO3 GDE1 TUT7 ADAMTS19 AOPEP SPOPL ZFAND3 KPNA4 CNKSR3 MTUS1 RPS6KA2 EPN1 SMARCC2 PSMA3 ACO2 LGR4 STARD13 RPL31 SLC38A1 MECOM TACC2
ATXN7L1 CCDC170 TXN2 FBXO11 ENOPH1 LDB2 TNKS NR2C1 NPEPPS DNM2 BRWD3 PIK3R1 DGKD ASPM GFOD2 USP37 SLC3A2 SF3B4 PMEPA1 CLTC SFXN2 GMDS ARHGAP24 DENND4A NCKAP5
THRAP3 MGP ATP5F1E HECTD1 DUS2 LARP4B TPD52L1 SGMS1 RPS3 SIPA1L1 RPS21 HIPK2 TBX2 TRAM2 LIN54 SLC30A5 SNRNP70 SLC39A6 PKIB PHF14 METTL9 ADCY1 RNF181 CAMK2G PARD3B
NFATC2IP ABHD18 RPS19 KRT18 H3C4 BCAS4 GNS EPS15 OTUB1 SKAP2 GPR137 PTBP3 DLC1 TASOR2 BSG WDR45 PDIA3 FAM234A ATRNL1 PRSS8 CENPE SLC25A16 TOP2A FAM222B BMPR2
NQO1 HSCB COX5B FXR1 APLP2 ZFHX3 KLHL22 GSK3B RPL18 TMED8 PPIG LMBR1 COLQ SH3GLB2 RPS18 ARHGAP32 SLC25A25 TRIM24 CEP135 FAM168A AGR3 RSU1 SPAST LAMP1 HBS1L
RORA NCKAP1 RPS15 ZYG11B SYTL4 RPL32 GSN LTAP1 MAN2B1 MLPH DCAF5 NAV1 MRRF PARP4 SLC39A10 NAALADL2 STC1 RNASE1 CUX1 TXNRD1 VCP DNASE2 RPL14 SLC27A4 LRP10
NEDD4L SCAF11 COX8A FRMD5 RGS6 GPAA1 IMPDH1 AMZ1 ABHD17B PDE8A STARD10 RBMX SYDE2 MED23 EEA1 DMXL2 SUPT6H MAPK6 P4HB ABHD2 SLMAP FKBP8 KRT8 DHRS7 PSMD2
TSC22D2 RPS12 PCYT1A ZNF384 NUP62 INTS1 SPOP IRS1 ABI2 FTH1 PARD6B MRPL13 ATP2B4 POLR2B ABCC5 NDUFV1 ETFA GNGT1 WWOX TUFM GOLGB1 RHOBTB3 CCDC47 SNAP29 RAB14
SMG1 WAC HNRNPLL OSBPL9 PCF11 GPRC5A SFSWAP ATP5F1B RPS17 KIAA0319L EEF2 GAPVD1 MTDH SLC24A3 SF3B1 ISOC1 TMEM164 GUSB PHACTR4 ZNF43 MDGA2 RPS11 LDLR NECAB1 ZNRF1
SEPTIN6 DIAPH2 ABHD12 BLM TMEM64 KIAA1191 CYB561 ATP6V0B ADIPOR2 SEC22C XBP1 ROBO1 FREM2 COG5 UBE2I TPT1 BACE1 MLLT6 AP1M2 SRPK2 SSNA1 SFTPA2 RMDN3 UBR3 NCOR2
PRMT9 TOMM7 GRN SLC6A6 PLEKHA6 HSPA4L PLXDC2 ANKRD52 BPTF KHDC4 RPS24 H2AC6 CELSR2 FASN CHLSN CST3 AVEN TUBB4B TMCC1 ATP13A1 AAGAB PRDM10 PPIL3 MCC AP2M1
PHPT1 ALKBH5 GPC6 ADCY9 RPL30 DECR1 IPPK PGCKA1 TMEM44 DNMBP RC3H2 TUBD1 SLC2A13 PRKRIP1 RPL7A NFKB1 INTS7 ZZZ3 HSPB1 FZD6 PATJ PRKCSH ZNF26 WDR45B

Down-regulated or lower (499):
ABCC1, ABL1, ABLIM1, ACACA, ACAP2, ACBD6, ACTG1, ADGRG6, ADGRV1, AGAP1, AGO2, AGR2, AK1, AKAP10, AKAP13, AKAP8L, AKR1A1, ALCAM, ANKIB1, ANKRD11, ANKRD27, ANKS1B, ANO6, ANP32A, ANP32B,
APBB2, APOLD1, APPBP2, AREG, ARFGEF2, ARFGEF3, ARHGAP10, ARID1B, ARID3A, ARID5B, ARPC2, ASCC3, ATAD2, ATG10, ATP1A4, ATP2A2, ATP2B1, ATP2C1, ATXN2, ATXN7, AVL9, AZIN1, BABAM2, BIRC6, BMP7,
BRI3BP, BRIP1, BRWD1, BZW2, CABIN1, CACNG4, CADM1, CALCR, CALM1, CALM2, CAMK1D, CAPN8, CAPZB, CARMIL1, CCND1, CCNK, CCSER1, CCT2, CCT5, CDC42BPB, CDC73, CDIPT, CDK4, CDYL, CEMIP2,
CEP192, CERT1, CHD4, CHD8, CLIC1, CLSTN2, CMC2, CMIP, CMTM4, COBLL1, COL4A5, COMMD10, COPE, COX6C, CPA6, CREB1, CREB3L2, CSNK2A2, CTBP2, CTNNA1, CTSD, CUEDC1, CYRIB, D2HGDH, DAAM1,
DCBLD2, DDX56, DDX6, DHX32, DHX57, DIAPH1, DIDO1, DNAJC22, DNMT1, DPH6, DPYD, DSPP, DTNA, E2F3, EAPP, ECPAS, EEF1B2, EEIG2, EIF2AK1, EIF2AK2, EIF2B3, EIF2S1, EIF4B, EIF5, ELAPOR1,
ELK4, ELP2, EML4, ENO1, ENOSF1, EPB41L5, EPHA4, EPRS1, EPS15L1, ERGIC1, ESYT2, EVL, EXOC3, EXOC6, EZR, FAF2, FANCA, FANCC, FARS2, FBXO34, FLNA, FMN1, FNDC3B, FOXK1, FOXP1,
FOXRED2, FRAS1, FUS, FUT8, GABPB1, GAPDH, GAREM1, GATA3, GATAD1, GATAD2B, GDI2, GIPC1, GLRX3, GNA14, GNPDA1, GOLGA2, GOLGA4, GPATCH8, GPHN, GREB1, GSE1, GTF2I, GTF2IRD1, HACD2, HDGFL3,
HEATR6, HECTD4, HIVEP3, HLCS, HM13, HMG20B, HNRNPK, HOMER2, HP1BP3, HS3ST3A1, HS3ST5, HSF1, HSP90AA1, HSPD1, HUWE1, IBTK, ICA1, IFI6, IFITM3, IFNAR1, IGF1R, IGSF1, IL4R, INPP4B, IQANK1,
IRS2, ITGB1, ITPK1, JARID2, KCMF1, KHDRBS1, KIAA1671, KIF13A, KPNA1, KRT80, KTN1, KYNU, LDHA, LDLRAD4, LMNA, LMNB1, LOC102724023, LONRF2, LRBA, LRP1B, MACF1, MAP3K20, MAP3K5, MAP4, MAP4K5,
MAPK9, MAST4, MBTPS1, MED13, MED13L, METTL16, MGAT4A, MGAT5, MICU1, MIPOL1, MIS18BP1, MKLN1, MLEC, MLLT10, MLLT3, MLXIP, MMS19, MREG, MRTFA, MTA3, MYH9, MYO16, MYO1B, MYO9A, NALF1,
NAP1L1, NCOA2, NCOA3, NEBL, NFATC2, NFE2L2, NHERF1, NIN, NIPAL2, NLN, NOP58, NPAS3, NPNT, NRBP1, NRCAM, NRP1, NT5C2, NT5C3A, NT5DC3, NTN1, NUBPL, NUP210, NUP98, OGA, P4HA1,
PAICS, PAK4, PALLD, PALS1, PAN3, PAPSS2, PARD3, PARN, PAWR, PCCA, PCDH7, PCED1B, PCNT, PDS5A, PFDN4, PFN1, PHLPP2, PIEZO1, PKP4, PLCB1, POLA1, POLG2, POLR2A, POTEF, PPM1D,
PPM1E, PPM1G, PPP1R13B, PPP2R2D, PRIM2, PRKCE, PRKCI, PRKD2, PRMT3, PRRC2B, PSMD12, PSMG2, PSPC1, PTGES3, PTK2, PTPN4, PTPRK, PTRH2, PUM3, RAB10, RAB22A, RAB31, RABEP2, RABGAP1, RAD18,
RAD51B, RAD9A, RALGAPA1, RANBP17, RASSF8, RBM14-RBM4, RBM17, RBM39, RBM4, RDX, REEP3, RERG, REV3L, RFWD3, RFX3, RFX7, RGS12, RHEB, RHPN2, RIMS2, RNF115, RNF213, RNF24, RPL10A, RPL11,
RPL37, RPL4, RPL8, RPLP2, RPRD2, RPS2, RPS6, RPS6KA5, RRP36, RSBN1L, RSF1, RTF2, RTN4, RUNX1, S100A10, SARS2, SCAI, SCD, SDK1, SEC16A, SEMA3B, SEMA3C, SEMA4B, SENP6, SEPTIN9,
SERINC3, SERINC5, SERP1, SERPINA2, SERPINA3, SETBP1, SETDB1, SF3B3, SGPP1, SH3BGRL, SH3BP5, SHROOM2, SIDT1, SIN3A, SIPA1L3, SKA2, SLC16A6, SLC16A7, SLC25A2, SLC25A26, SLC4A7, SLC6A4, SLC7A2, SLC9A8, SLX4IP,
SMARCA4, SMC1A, SMIM14, SMURF2, SMYD3, SNX4, SON, SOX4, SPIDR, SPTBN1, SPTLC2, SPTSSB, SRRM1, STAT1, STIM2, STK24, STK4, STRBP, SULF2, SUPT16H, SYNE2, SYT1, SYTL2, TAC4, TAF7,
TANC2, TAPBP, TASP1, TBCD, TBK1, TBL1X, TBL1XR1, TCF20, TCF7L2, TDP1, TEX2, TFF1, TFF3, TGFB2, THBS1, THSD4, TLE1, TLK1, TM2D1, TM9SF4, TMBIM6, TMEM120B, TMEM131L, TMEM150C, TMOD3,
TMTC3, TNKS2, TOR1AIP2, TPM3, TPX2, TRAP1, TRERF1, TRIM56, TRPM7, TRPS1, TSEN2, TTC27, TTC39C, TUBA1B, TYW1B, U2SURP, UACA, UBAP2, UBAP2L, UBE2D3, UBE2E1, UBE2G1, UBL3, UBXN4, UGGT1,
USP32, USP34, USP7, UTRN, VCL, VDAC2, VGLL4, VPS13B, VPS13C, VPS35, WDR26, WDR43, XPO1, XPR1, XRCC5, YWHAB, YWHAE, YWHAZ, ZMYND8, ZNF217, ZNF638, ZNFX1, ZRANB3, ZSWIM5

Gene list: MCF7 LAPATINIB 100NM 24H
